Set: PAPOLA
Species: Homo sapiens
Database: Harmonizome dataset LINCS L1000 CMAP CRISPR Knockout Consensus Signatures
Description: poly(A) polymerase alpha. The protein encoded by this gene belongs to the poly(A) polymerase family. It is required for the addition of adenosine residues for the creation of the 3'-poly(A) tail of mRNAs. Alternatively spliced transcript variants encoding different isoforms have been found for this gene. [provided by RefSeq, Oct 2011] (NCBI Entrez Gene Database, 10914)
Link: https://ncbi.nlm.nih.gov/gene/10914
Set type: gene perturbation
Association: gene-gene associations by differential expression of gene A following perturbation of gene B
Measurement: gene expression by L1000 assay

Increased expression (250):
NIBAN1, FABP4, COL4A5, ANXA3, NFATC3, PDGFC, NELL2, SCGB1A1, TXNDC9, FRZB, NPR3, AUTS2, RB1, CPA3, ATAD2, RDX, NDNF, MFAP4, WWC3, DENND1B, CTSZ, RGS10, GPATCH8, CTNNAL1, CETN2,
AQP3, SPIN1, RGCC, TAF9B, TMEM204, ALOX5AP, ENC1, EML4, NQO2, LIMCH1, ACTB, CAV1, ABHD4, ANOS1, ZMYND11, LYPLA1, FASN, PAICS, ATRX, PHACTR2, RCN2, CLC, CD96, NELL1, LYZ,
RPS6KA5, GZMA, AMIGO2, OLR1, EIF1AY, PGC, NDUFB6, ALG8, CD48, DCUN1D4, RNF38, CHD7, KIF20A, NR2F2, FABP7, LANCL1, LSM5, NR1D2, GSAP, ALCAM, KIF14, ANP32A, IL16, DCLRE1C, ADAM9,
CDCA4, PRC1, NUDT21, CDKN1B, SRSF1, F2R, SLPI, GNAS, FCER1A, MICAL2, KRCC1, CLOCK, LTA4H, IDE, ITGAE, LBH, HSPA14, A2M, CD44, EXOC5, MECP2, UBE2N, AKR1C2, PAK1, PRKCQ,
ELP1, RHOBTB1, FOXF1, LAMP3, SEPHS1, CXCL14, RAB4A, SERPINB8, VPS13A, TTC3, S100A2, ME2, RPA3, CSF2RB, PCYOX1, GRK5, DDHD2, MDFIC, GZMK, SIX1, NUSAP1, DLGAP5, LSM6, TNS1, XCL1,
CCR5, KRT18, OLFM1, MNAT1, SMARCA1, HIP1, SUB1, IFT57, CDS1, FBXW2, PAFAH1B1, SLC16A1, PRKDC, GALNT6, EIF4G1, RXRA, VWF, NDRG3, CAVIN1, DCAF10, TMCC1, ABHD6, CBX1, H2AZ2, COL4A6,
THAP12, SCD, ACACA, ASPM, ASF1A, PPA2, PTK2, SLC39A6, ELN, ABCA1, CKAP2, GNAQ, MGP, MYH11, HLA-DQA1, PPP3CB, TMSB15A, UBE2E3, PRKCH, SQLE, BCL2, LMO3, ADARB1, CCNA2, LAPTM4B,
SCARB2, ADAM19, MTARC2, GCLC, LITAF, TENT4A, FTO, ATP7A, ARHGAP25, TMEM14B, IDI1, CHD9, VIM, TADA2A, TBL1X, SRC, PTPN4, ARID4A, NFIB, TSEN2, COX7B, MFF, CXCR4, CD2, PTGIS,
STK17A, ID2, NNT, TYROBP, COPS4, ADGRF5, ASAP1, TM6SF1, KRT17, TIMP3, CHIT1, SLC7A6, GTF2I, ERH, USP34, DOCK10, ARHGEF3, G3BP2, SERTAD2, DMAC2L, PSRC1, GIMAP4, MCM10, LMAN1, CST7,
KDM3B, ZNF589, PCLAF, RBM3, PTCH1, CD8A, PCDH17, VBP1, LEPROTL1, PLEKHA1, CD36, AQP1, SLC47A1, RBL2, SRP72, NKX3-1, GMCL1, ANKS1B, AKR1C1, DEGS1, ARHGEF12, TPSAB1, TBC1D9, CRISP3, USP7

Decreased expression (249):
TFF1, TUBB2A, ATF3, MT1X, TFF3, HSPB1, TUBB2B, ASS1, MT1G, TSPAN8, CEACAM5, SLC1A1, CLDN7, CXCL8, AKAP12, PCP4, DDX11, CYCS, PRUNE2, CXCL5, MT1M, FCGBP, CCL20, DLK1, KLF4,
SERPINB2, KRT8, ECM1, IGFBP5, IFI6, POLDIP2, EGR3, PDLIM4, DNAJC12, KLF6, CA12, MEN1, NRCAM, HSPA1A, F2RL1, MT1E, CEACAM7, SATB2, MMP3, MAGEA3, RNF128, MT1H, HEPH, NCAM1, NEAT1,
DHDDS, VGLL4, PHLDA2, GRB7, MT1F, S100A14, NEU1, SGCE, ALDH1A1, ADAMTS1, SLC67A1, CRIP1, DCN, MYB, CFB, CALB1, SPON2, NID2, LAT2, TIPARP, LGALS4, PPP1R15A, RAMP1, H1-0, BMP2,
IRF7, TLCD3A, EXOSC4, PYGB, MT1HL1, GREM1, ABAT, TMEM176B, TSPYL5, KRT15, CRYAB, HMGCS1, POU2AF1, SOD2, HSPA6, FOSL2, SQSTM1, QPCT, IGFBP2, MEG3, RRAGD, CEBPB, FXYD3, RARRES1, PI3,
P4HA2, PCK1, CLCA4, MT2A, STUB1, SCPEP1, IFI27, SAT1, CTSD, NDUFV1, PROM1, CDKN1A, UBE2L6, TP53I3, GPX2, COL9A3, EMX2, CNR1, SLC43A3, GCNT3, HMOX1, DSP, PDGFRA, PSMD3, TWIST1,
MX2, SMAD3, TCL1A, PENK, CDH1, COL11A1, SPATS2L, FGB, OGDHL, PLP1, MUC2, CHAC1, FADS3, GMDS, KRT19, NEFM, PDK4, CLTB, ADAMTS5, ENTPD6, TRIP6, SDC4, RUBCNL, PACSIN2, PRSS3,
GADD45A, SECTM1, SERPINA3, UTP14A, GDF15, CLCN7, PLXNB2, LCN2, RND3, BAALC, RGS13, CHI3L1, KRT14, CD320, IER3, CERS6, GAS6, PITX3, PLOD3, TAP1, SPINK1, SYT17, ZNF91, LGALS9, CTSA,
ALDOB, AUP1, FABP1, CLDN10, ELF3, MFAP5, TSPO, BAMBI, CXCL6, ABCA8, FKBP2, MVP, ZG16, ZFPM2, PTN, RELB, PGAP3, REG1A, DNAJB1, AOC1, BTF3P11, MME, TCIM, GRWD1, NPTX2,
BLNK, TRAF4, PHKG2, PITPNC1, S100P, JUNB, NT5E, SRPX, SLC12A2, ISG20, TNFRSF17, ZGPAT, NUPR1, SCNN1A, MUC4, ETHE1, ETFB, SLC26A3, TMPRSS4, MAGEA12, KDELR3, NEBL, PSAP, PDGFD, STC1,
MAX, MCL1, NARS1, TNFSF13, PDZK1IP1, ACADVL, IER5, S100A10, NECTIN2, IRF6, DHRS2, EIF3G, CLCA1, C2, LEFTY1, KLF2, APOLD1, TST, AOX1, MICAL1, PLOD2, ATF4, CLEC11A, TNFAIP2
